Set: CPC006 A673 6H-BRD-K92317137-10.0
Species: Homo sapiens
Database: Enrichr library LINCS L1000 Chem Pert
Set type: genes differentially expressed after treatment with a drug or compound
Resource: https://clue.io/

Up-regulated or higher (167):
REEP5, RGS2, ALDOB, IGFBP1, CCDC59, SOX11, AASS, BCLAF1, SPIDR, CCNB2, DHRS2, ARPC2, ABCA1, GNAT1, AMT, PRCP, NKAPD1, RFX5, HNF4G, JPT2, DBH, MELK, ZNF586, IGF2R, CASKIN2,
STIMATE, CDC40, DDX28, CCNF, ATP2B3, CDHR1, GPC1, DNAI2, SLC27A3, HEMK1, COLEC12, REEP4, HNRNPAB, PTK2B, AKR1B1, NPEPL1, GYG2, ASB4, ATP11A, KHDRBS3, HIGD1B, GTF2H3, ATXN7L1, IGHM, VPS26C,
ZWILCH, CDK13, ARHGAP33, HSP90B1, UTP25, GYS1, NR0B2, C5, ARL4C, CD81, EP300, CEACAM1, GRN, KCNJ12, ERG, PODNL1, BIRC2, IGFBP2, OR10H2, GNAI2, GPR22, KAT7, ARID4B, CACYBP, PAX4,
DDX4, SOX2, NIPSNAP1, PLCE1, KNL1, C11orf71, CAPN10, FAIM, ZWINT, APOE, ANKRD12, ZNF813, HAVCR1, CLIP1, TUBB6, SYNGR3, ARHGAP35, HOXA1, GEMIN4, PWP1, CRKL, ART1, ASMTL, MAST2, CD44,
TMEM258, P4HTM, ASGR1, CTF1, COLGALT2, GHR, CPD, HS3ST3A1, HSPH1, PRKAG2, AGER, COL10A1, PRY, SPACA9, PKP3, NREP, ATP6V1E1, EN1, RPA1, FPGS, UTP14A, ACSBG1, RHOV, CYLD, PGR,
TLCD3A, NUP214, EDA, RREB1, CEP76, ERLIN1, PTMA, CCL25, BNC2, CLDN7, NOTCH1, CD58, DYNC1LI2, DICER1, ABCA4, CLN3, DTNA, ZSCAN5A, CARMIL1, IGF1R, AMZ2, DEPDC1, BMP8A, ANXA2P1, CHD8,
ARL6IP1, APEH, ADCY2, ERGIC3, HHEX, ZSWIM1, HOMER2, ADH5, GFAP, SH3BP5, BTF3P11, CEP97, CA14, LAP3, COQ8A, REG1CP, AQP1

Down-regulated or lower (55):
PRMT8, MVP, CLINT1, IL1R1, COPS8, COPB2, DTX2, CNIH1, ACOT7, FLJ11292, PLEKHH3, ACSL1, ADCK2, BCL6, IFT122, CXCR5, H2BC8, NPM1, DAAM2, JMJD6, KIAA0509, IFNW1, CALU, KLRC3, CDC16,
IPO13, KCNJ16, TAX1BP1, APMAP, ARIH1, CTSZ, ANAPC5, PRUNE1, TALDO1, LSM14A, FKBP4, HUS1, EXOC2, CD24, ARHGEF17, NRXN2, FERMT2, TCF20, FBRS, AGPAT1, NR4A3, APBB3, EGFR, CRYBB1, PSME2,
GM2A, IFT74, TANC2, AHR, CTSS
